Gene set: 9hr LPS
Species: Rattus norvegicus
Database: Enrichr library TG GATES 2020
Set type: genes differentially expressed in rat or human cells and tissues after a compound
Resource: https://toxico.nibiohn.go.jp/english/

Genes (2995):
2610008E11Rikl 6430548M08Rikl Aacs Aadac Aadat Aamdc Aass Aatf Abat Abca1 Abca3 Abca8 Abcb11 Abcb1a Abcb6 Abcc2 Abcd1 Abcd2 Abcg5 Abcg8 Abhd1 Abhd14a Abhd14b Abhd15 Abhd17a
Abhd6 Ablim3 Abt1 Abtb1 Acaa2 Acaca Acacb Acad11 Acad9 Acadm Acads Acadsb Acat1 Acat2 Acbd4 Acbd5 Accs Ackr3 Ackr4 Acly Aco1 Aco2 Acot12 Acot13 Acot2
Acox2 Acp2 Acp5 Acsbg1 Acsf2 Acsl1 Acsl3 Acsl4 Acsl5 Acss2 Acss3 Actg1 Actr5 Acvr1 Adam22 Adam6 Adamts4 Adamts7 Adamts9 Adar Adck2 Adck5 Add3 Adgra3 Adgrf5
Adgrg1 Adgrl1 Adgrl2 Adgrv1 Adh1-ps1 Adh1c Adh4 Adh7 Adhfe1 Adi1 Adora2a Adprm Adra2b Adss1 Aebp2 Aen Afap1l1 Aff4 Afg1l Afmid Afp Aftph Aga Agfg1 Agl
Agmat Auh Agmo Ago2 Agpat3 Agps Agtr1a Agxt Agxt2 Ahcy Ahi1 Ahnak Aida Aif1 Aig1 Aimp2 Ajuba AK3L2-PS Ak4 Ak6 Akap17a Akap5 Akap7 Akap8 Akap8l Akirin1
Akr1a1 Akr1b15 Akr1c3 Akr1c8 Akr1d1 Akr7a3 AKR7A5 Alad Alas1 Albfm1 Alcam Aldh1a2 Aldh1a3 Aldh1b1 Aldh1l1 Aldh3a2 Aldh4a1 Aldh5a1 Aldh6a1 Aldh9a1 Aldob ALDR5 Alg10 Alg2 Alkbh1
Alkbh2 Ampd3 Amt Amy1 Anapc11 Anapc2 Angptl6 Ank3 Ankh Ankmy2 Ankrd28 Ankrd42 Ankrd44 Ankrd46 Ankrd49 Ano10 Ano7 Ano9 Anp32a Anp32b Anpep Antkmt Antxr2 Anxa1 Anxa2
Anxa3 Anxa5 Anxa6 Dao Aoc1 Aopep Ap1ar Ap1s2 Ap1s3 Ap3s1 Ap4s1 Ap5b1 Apaf1 Apbb2 Apeh Apln Aplnr Apmap Apoa5 Apobec1 Apol11a Apol7a Apon APOO-PS Apool Appl1
Aqp11 Aqp7 Aqp8 Aqp9 Arb2a Arf2 Arf6 Arfgap2 Arfip2 Por Arg2 Arhgap18 Arhgap23 Arhgap24 Arhgap35 Arhgap42 Arhgap6 Arhgdia Arhgef10 Arhgef19 Arhgef28 Arid1b Arid5a Arid5b Arih1 Arl14ep
Arl4a Arl5c Arl8a Armcx1 Arpc1b Arpc3 Arpc5 Arrdc4 Arsb Arsk Art4 Arvcf As3mt Asb5 Asf1a Asgr2 Ash1l Asl Aspa Aspdh Asph Asxl1 Atat1 Atf5 Atf7ip
Atg10 Atl3 Atosa Atox1 Atp11a Atp13a5 Atp5po Atp6v0c Atp8b2 Atp9a Atpaf1 Atraid Atrn Atrnl1 Atxn2 Atxn7l1 Aurkb Avpi1 Avpr1a Awat1 Axl Azgp1 Azin2 B2m B3galnt1
B3galt4 B3glct B3gnt2 B4galt1 B4galt5 Baat Bag3 Bag5 Baiap2 Baiap2l1 Bak1 Bambi Bank1 Basp1 Batf Batf2 Baz1a Bbox1 Bcar1 Bcar3 Bcas3 Bckdha Bcl10 BCL2A1A Bcl2l2
Bcl3 Bco1 Bcr Bcs1l Bdh1 Bdh2 Bend7 Bet1 Bet1l Bex3 Bex4 Bfar Bhmt2 Birc2 Bkgd Blcap Bloc1s2 Bloc1s4 Bltp1 Blvra Blzf1 Bmp2k Bmp4 Bmp5 Bmper
Bmpr2 Bmyc Bola3 Bphl Brd8 Brf2 Bri3 Brix1 Brms1l Btbd10 Btbd2 Btbd3 Btd Btg1 Btg2 Btg3 Bud13 Bysl Bzw1 C10h17orf58 C11h3orf70 C15h14orf119 C18h18orf54 C1galt1 C1h11orf24
C1h19orf12 C1qa C1qb C1qc C1qtnf2 C1qtnf3 C1qtnf5 C20h6orf89 C2cd2l C5h1orf210 C5h1orf50 C5h8orf34 C8h11orf65 C8h11orf71 C8h15orf61 C9orf72 Ca14 Ca3 Ca4 Ca5a Ca7 Cacna1d Cacna1f Cadm1 Calcrl
Cald1 Calhm6 Calml4 Camsap2 Camta2 Cant1 Cap1 Capn10 Card14 Carf Carhsp1 Cars2 Casp7 Casp8ap2 Cavin2 Cblc Cbr4 Cbx6 Cby1 Cc2d2a Ccar1 Ccdc107 Ccdc137 Ccdc149 Ccdc17
Ccdc3 Ccdc80 Ccdc85c Ccdc86 Ccer2 Ccl19 Ccl21 Ccl26 Ccl3 Ccl4 Ccl6 Ccl7 Ccnd1 Ccnd3 Ccng1 Ccnt2 Ccpg1 Ccr1 Ccrl2 Cd14 Cd163 Cd1d1 Cd200 Cd200r1 Cd200r1l
Cd22 Cd24 CD244A Cd302 Cd38 Cd4 Cd40lg Cd44 Cd47 Cd48 Cd59b Cd5l Cd63 Cd8a Cd99l2 Cdc42ep2 Cdc42se1 Cdc73 Cdca4 Cdh11 Cdh17 Cdh2 Cdip1 Cdk12 Cdk17
Cdk18 Cdkl4 Cdkn2aip Cdkn2c Cdyl Ceacam1 Cebpd Cebpz Cela1 Cenpv Cep120 Cep152 Cep164 Cep170 Cep250 Cep70 Cerk Cers2 Cers5 Ces1c Ces1e Cetn2 Cfap126 Cfap410 Cfd
Cflar Cggbp1 Cgnl1 Ch25h Chac1 Chchd10 Chchd3 Chchd5 Chd1 Chd1l Chd7 Chd9 Chic1 Ckb Chmp1a Chmp1b Chmp5 Chn2 Chodl Chpt1 Chst3 Chtf8 Ciao2b Cic Cidea
Cideb Cilk1 Cinp Cipc Cisd1 Cisd2 Cited2 Cks1b Clba1 Clcn5 Cldn10 Cldnd1 Clec11a Clec1b Clec2d2l2 Clec4a1 Clec4a2 Clec4a3 Clec4f Clec4m Clec7a Clec9a Clic1 Clic4 Clmp
Cln5 Cln6 Clpb Clu Clybl Cmas Cmbl Cmc2 Cmtm6 Cmtm8 Cndp1 Cnksr1 Cnksr3 Cnnm2 Cnnm3 Cnot7 Cnpl Cnppd1 Cnrip1 Cnst Cobl Cobll1 Cog4 Cog5 Col14a1
Col18a1 Col1a1 Col1a2 Col4a5 Col5a1 Col5a2 Col6a1 Col6a2 Colec11 Commd1 Commd10 Copg2 Copz2 Coq10a Coq10b Coq2 Coq5 Coq6 Coq8a Coq8b Coq9 Corin Coro7 Cox15 Coxfa4l3
Cpap Cpd Cpne8 Cpox Cpped1 Cpsf1 Cpsf6 Cpt1a Cpt2 Crat Crb3 Crbn Creb3 Creb3l3 Creg1 Crem Crip1 Crls1 Crot Crppa CRXOS Cryl1 Cryz Cryzl1 Csad
Csf1r Csf2rb Csf3 Csf3r Csnk1a1 Cst3 Cst7 Cstb Ctdp1 Ctdspl2 Cth Ctla2a Ctnnal1 Ctps1 Ctsb-ps Ctsc Ctsf Ctss Cttn Cttnbp2nl Cul2 Cutc Cux1 Cwc22 Cxcl1
Cxcl10 Cxcl11 Cxcl12 Cxcl14 Cxcl16 Cxcl2 Cxcl3 Cxcl9 Cxcr4 Cxhxorf38 Cxxc1 Cyb561 Cyb561d1 Cyb5a Cyb5b Cyb5r3 Cybrd1 Cygb Cyp17a1 Cyp1a1 Cyp1a2 Cyp1b1 Cyp26a1 Cyp2a1 Cyp2a2
Cyp2b3 Cyp2d3 Cyp2d4 Cyp2e1 Cyp2f4 Cyp2j4 Cyp2t1 Cyp2u1 Cyp39a1 Cyp4a3 Cyp4a8 Cyp4f1 Cyp4f4 Cyp4f6 Cyp4v3 Cyp51 Cyp7a1 Cyp8b1 Cyyr1 Dab1 Daglb Dapk2 Daxx Dbnl Dcaf11
Dcaf13 Dcaf6 Dcaf8 Dclre1a Dcn Dcp1b Dcph1 Dctn4 Dctn5 Dctpp1 Dcun1d1 Dcxr Ddc Ddit3 Ddr2 Ddt Ddx18 Ddx20 Ddx21 Ddx3x Ddx3x-ps1 Ddx52 Ddx54 Ddx59 Ddx60
Decr1 Decr2 Dedd2 Dele1 Dennd2a Dennd2d Dennd5a Depdc7 Deptor Dera Det1 Dgcr6 Dgcr8 Dgka Dgkd Dgkh Dgkz Dhcr7 Dhdds Dhrs1 Dhrs13 Dhrs3 Dhrs4 Dhtkd1 Dhx58
Dhx8 Dimt1 Dio1 Dio3 Dipk1a Dixdc1 Dkk3 Dlgap1 Dlgap4 Dmac2l Dmgdh Dmpk Dnajb2 Dnajc12 Dnajc19 Dnajc30 Dnase1l3 Dnase2b Dnph1 Dock10 Dock11 Dock5 Dock8 Dock9 Dpp4
Dpt Dpy19l3 Dpyd Dpys Dpysl2 Dram2 Dsc2 Dstl1 Dtd1 Dtd2 Dtx3l Duoxa1 Dusp18 Dusp2 Dut Dym DYNLT1A Dynlt3 Eaf1 Ebi3 Ebna1bp2 Ecd Ece1 Ech1 Echdc1
Echdc2 Echdc3 Eci1 Eci2 Eci3 Ecscr Ecsit Edem1 Edn1 Ednrb Eef1e1 Eef2k Eeig1 Eepd1 Efcab7 Efna5 Ehd3 Ehd4 Ehhadh Ei24 Eif1a Eif1ad Eif2ak2 Eif2ak4 Eif2b2
Eif2s1 Eif3a EIF3J1 Eif4b Eif4ebp2 Eif4ebp3 Eif4g2 Eif6 Elavl1 Elf1 Elf3 Elovl2 Elovl5 Elovl6 Emc9 Emcn Emd Eml4 Emp1 Emsy Enc1 Enpp1 Enpp2 Enpp5 Ensa
Entpd5 Epb41l5 Epc1 Epha3 Ephb6 Eps8l2 Ercc8 Ergic1 Eri2 Errfi1 Esam Esf1 Esrrg Etfb Etfdh Ethe1 Etl4 Etnk1 Etnk2 Ets2 Etv1 Eva1b Evi2b Exo5 Exosc2
Exosc5 Exph5 Ext2 Extl1 F2rl2 F5 Faap20 Fabp12 Fabp2 Fabp3 Fabp4 Fabp7 Fads1 Fads2 Fah Fahd1 Fahd2a Fam117b Fam124a Fam149a FAM149B Fam151b Fam171b Fam180a Fam204a
Fam20c Fam220a Fam241b Fam32a Fam3a Fam53c Fam76a Fam8a1 Fars2 Fasn Fastkd5 Fblim1 Fbln5 Fbn1 Fbxl17l1 Fbxl19 Fbxl3 Fbxl4 Fbxl5 Fbxo21 Fbxo22 Fbxo27 Fbxo46 Fbxo5 Fbxo9
Fbxw17 Fbxw2 Fcgr3a Fchsd2 Fcna Fdft1 Fdx2 Fdxr Fer1l5 Fev Fgd2 Fgd6 Fgf1 Fgfr2 Fggy Fgl2 Fhip1b Fhl1 Fig4 Fitm2 Fkbp8 Fkbp9 Flii Flot2 Flrt3
Flywch2 Fmc1 Fmo1 Fmo2 Fmo4 Fn3k Fn3krp Fnta Focad Folr2 Foxa3 Foxh1 Foxj2 Foxn3 Foxo1 Foxp1 Foxq1 Fpgt Frmpd4 Fry Fscn1 Fstl1 Ftcd Fto Ftsj3
Fubp1 Fuca2 Fundc1 Furin Fxn Fxyd1 Fxyd2 Fzd4 Fzr1 G0s2 G3bp2 Gadl1 Galk1 Galm Galnt11 Galnt4 Galt Gamt Gar1 Gas2 Gas5 Gas7 Gask1b Gata4 Gatad2a
Gatb Gatc Gatd3a Gatm Gbe1 Gbp2 Gbp7 Gcdh Gcgr Gchfr Gckr Gclc Gclm Gcnt1 Gcnt4 Gcsh Gde1 Gdf11 Gemin5 Gfm1 Gfpt2 Gfra3 Gfus Gga2 Ggcx
Ggh Ggps1 Ggta1 Ghitm Ghrl Ginm1 Giot1 Gjb1 Gjd3 Gkap1 Gla Glb1 Gle1 Glo1 Glrx Glrx5 Glt1d1 Glud1 Glyat Glyatl2 GM13377 GM14744 GM20498 GM50478 GM9833
Gmfb Gmnn Gna12 Gnai3 Gnat1 Gnb1 Gnb4 Gng12 Gng2 Gngt2 Gnl2 Gnl3 Gnmt Golga5 Golm1 Golt1b Gorasp1 Gosr1 Got1 Gpatch11 Gpc4 Gphn Gphra Gpld1 Gpn2
Gpr155 Gpr37 Gpr68 Gpr84 Gprasp3 Gpx1 Gpx3 Gpx7 Gramd1b Grb14 Grhl1 Grhpr Gria3 Grina Grk5 Grk6 Gsr Gss Gstm1 Gsta3 Gsta4 Gstm4 Gstm7 Gstp1 Gstt1 Gstt2
Gstz1 Gtf2f1 Gtf2h1 Gtf2h4 Gtf2i Gtf3c1 Gtf3c4 Gtpbp10 Gtpbp2 Gtpbp4 Gtse1 Gucd1 Gucy1a1 Gucy1b1 Gucy1b2 Gucy2c Gulo Gulp1 Gusb Gzma H1f10 H2AW H3c1 H6pd Haao
Hace1 Hacl1 Hacl2 Hadha Hadhb Hagh Hamp Hao1 Hao2 Haus7 Havcr1 Hcfc1r1 Hcls1 Hdac11 Hddc3 Hdgfl3 Hdhd2 Hdhd3 Hdip1 Heatr1 Heatr6 Heca Hectd2 Hectd4 Hecw2
Helz2 Herc3 Herc4 Herc6 Herpud1 Hes6 Hexa Hexb Hexd Hexim1 Hey1 Hfe Hhip Hibadh Hibch Hif1a Hint3 Hip1r Hivep1 Hivep2 Hjv Hlcs Hltf Hmcn1 Hmgcr
Hmgcs1 Hmgcs2 Hmgn3 Hnrnpf Hnrnph1 Hnrnpll Hnrnpu Hoga1 Homer1 Hpgd Hpgds Hpn Hrk Hscb Hsd17b10 Hsd17b11 Hsd17b12 Hsd17b13 Hsd17b2 Hsd17b4 Hsd17b7 Hsdl2 Hspa14 Hspb6 Hspb8
Hsph1 Hyal2 Hyal3 Hyi Hykk Ibtk Icam1 Icam2 Icmt Icoslg Id1 Id3 Id4 Idh1 Idh2 Ido1 Idua Ier2 Ier5 IFI211 Ifi44 Ifi44l Ifit1 Ifit2 Ifit3
Ifitm3 Ifnar1 Ifnar2 Ifngr2 Ifrd1 Ift122 Ift140 Ift25 Ift27 Ift43 Ift46 Iftap Igf2bp1 Igf2bp3 Igf2r Igfals Igfbp3 Igip Igsf10 Igsf11 Igtp Ikbkb Il10 Il10rb Il13ra2
Il17f Il18 Il18bp Il1a Il1b Il1r1 Il1r2 Il1rl1 Il1rn Il2ra Il2rg Il36b Il6 Il7 Ilk Imp3 Impa2 Impact Inmt Ints6 Ints6l Ipo11 Ipo7 Ipp Iqgap2
Iqsec1 Irag1 Irak2 Irak3 Irf1 Irf6 Irf7 Irf9 IRGM1 Irgm2 Isg15 Isg20 Isoc1 Isoc2a Isoc2b Ist1 Isy1 Itga7 Itga9 Itgam Itgb1bp2 Itgb3 Itgb5 Itm2c Itpr2
Ivd Iws1 Iyd Jade1 Jag1 Jak1 Jak2 Jam2 Jmjd8 Jpt1 Jun Junb Jund Kalrn Kank1 Kank2 Kars1 Kat5 Kcnh1 Kcnj8 Kcnk3 Kctd13 Kctd20 Kdr Kdsr
Khdrbs3 Khk Kiaa1191 Kidins220 Kif13a Kif16b Kif22 Kif3a Kifc2 Klc1 Klc4 Klf12 Klf15 Klf2 Klf5 Klf6 Klf9 Klhl13 Klhl18 Klhl22 Klhl23 Klhl25 Klkb1 Klrg1 Kmo
Kmt5a Kng2 Kpna4 Kpnb1 Krcc1 Krit1 Krr1 Krt18 Krt79 Krt87 Ktn1 Kyat3 Kynu L2hgdh L3hypdh Lactb2 Lage3 Lama2 Lama3 Lamb1 Lamc2 Lamtor2 Lancl1 Laptm4a Laptm5
Large1 Larp1b Lasp1 Lats1 Lclat1 Lcmt1 Lcmt2 Lcp1 Ldhb Lect2 Lgals1 Lgals2 Lgals3bp Lgals8 Lgals9 Lgalsl Lgmn Lgr4 Lgsn Lhfpl1 Lhpp Lhx2 Lias Lig3 Lilra5
Lims1 Lims2 Lipa Litaf Lman1 Lmbr1l Lmf1 Lmnb1 Lmnb2 Lmo7 Lmtk2 Lnx2 LOC100361067 LOC100365089 LOC100366216 LOC100910237 LOC100910558 LOC100910973 LOC100911030 LOC100911506 LOC100911534 LOC100911553 LOC100911719 LOC100912031 LOC100912151
LOC100912167 LOC100912202 LOC102546572 LOC102546766 LOC102546992 LOC102547242 LOC102547700 LOC102548199 LOC102548267 LOC102550246 LOC102550606 LOC102550824 LOC102550999 LOC102551991 LOC102552369 LOC102553883 LOC102554026 LOC102554398 LOC102554630 LOC102554695 LOC102557498 LOC501038 LOC685590 Lonp2 Lox
Loxl2 Lpcat3 Lpgat1 Lpin2 Lpl Lpxn Lrat Lrba Lrif1 Lrig3 Lrp2 Lrp5 Lrpprc Lrrc28 Lrrc40 Lrrc71 Lrrc75a Lrrc8d Lrrn3 Lsg1 Lsm14a Lsm8 Lsp1 Lsr Lss
Ltap1 Ltbp1 Ltbp4 Ltc4s Ltn1 Ltv1 Luc7l1 Lurap1l Ly6e Ly75 Ly86 Lyrm2 Lysmd2 Lysmd4 Lyst Lyve1 Maco1 Macrod1 Macrod2 Mad1l1 Mad2l1bp Maf1 Mafb Mafk Maged2
Magee1 Mageh1 Mak16 Mal2 Man2a1 Man2c1 Manea Maoa Maob Map2k6 Map3k14 Map3k4 Map3k6 Map3k8 Map4k2 Map7 Map7d1 Mapk8 Mapk8ip1 Mapkapk2 Mapre1 Marcks Mark2 Mark3 Marveld1
Masp2 Mast3 Mat2a Mbd2 Mbnl2 Mbnl3 Mbtps2 Mcam Mccc1 Mccc2 Mcee Mcl1 Mcm10 Mcm4 Mcrip2 Mcub Mdfic Mdh1 Mdh2 Mdm2 Mdn1 Mdp1 Me1 Meaf6 Mecr
Med10 Med13 Med4 Med7 Mef2c Mef2d Meis1 Meis2 Meox2 Mertk Mest Mettl15 Mettl16 Mettl3 Mettl5 Mettl6 METTL7A1 Mettl8 Mex3c Mfge8 Mfhas1 Mfsd12 MFSD14A Mfsd6 Mgam
Mgat1 Mgll Mgmt Mgst2 Mgst3 Mical3 Midn Mier3 Mims1 Mims2 Mindy2 Mink1 Minpp1 Miox Mipep Mitd1 Mix23 Mknk1 Mknk2 Mlc1 Mllt1 Mlycd Mmp14 Mmp15 Mmp16
Mmp2 Mmp3 Mmp9 Mmrn2 Mmut Mnat1 Mnd1 Mob3a MOBQ4 Mocs2 Mon1b Morc2 Morc3 Morc4 Mospd3 Mov10 Mpc1 Mpc2 Mpdz Mphosph6 Mppe1 Mpst Mpv17l Mrc1 Mreg
Mrm3 Mro Mrpl11 Mrpl13 Mrpl14 Mrpl15 Mrpl16 Mrpl2 Mrpl28 Mrpl37 Mrpl40 Mrpl48 Mrpl51 Mrpl52 Mrps11 Mrps15 Mrps16 Mrps24 Mrps26 Mrps27 Mrps28 Mrps30 Mrps33 Mrps35 Mrps9
Msh2 Msi2 Msmo1 Msn Msra Msrb1 Msrb2 Mt2 Mtap Mtch2 MTERF1A Mtfmt Mtfp1 Mtg1 Mthfd1 Mthfs Mtmr10 Mtmr11 Mtmr7 Mto1 Mtr Mtrr Mtss1 Mttp Mus81
Mvd Mvk Mvp Mx1 Mxi1 Mycbp Mycbp2 Myct1 Myd88 Myh7b Dtnb Myl12a Mylip Mylk Myo10 Myo1d Myo7a Myorg Mzt2 N4bp1 N4bp2 N4bp2l2 Naa20 Naa30 Nadk2
Nadsyn1 Nampt Nap1l1 Napg Naprt Nat2 Nat8 Nat8f4 Nat8f5 NAT8F6 Nav2 Naxe Nbea Ncdn Nceh1 Nck2 Ncoa5 Ndrg2 Ndufa2 Ndufa6 Ndufa8 Ndufaf3 Ndufb10 Ndufb5 Ndufb6
Ndufb7 Ndufc1 Ndufs1 Ndufs2 Ndufs3 Ndufs7 Ndufv2 Ndufv3 Nectin1 Negr1 Neil1 Nek6 Nek9 Net1 Neurl2 Neurl3 Nfia Nfib Nfil3 Nfkb1 Nfkb2 Nfkbib Nfya Nherf1 Nherf2
Nhsl3 Niban1 Nicn1 Nifk Ninj1 Nip7 Nipa2 Nipal2 Nipsnap1 Nipsnap2 Nipsnap3b Nit2 Nkain1 Nlrc5 Nlrx1 Nme3 Nmi Nmnat3 Nmral1 Nmrk1 Nnmt Nnt Nob1 Noc2l Nod1
Nol12 Nol8 Nol9 Nolc1 Nop56 Nop58 Nop9 Nopchap1 Nos1ap Nox4 Slc66a2 Npepl1 Nphp1 Npl Nprl2 Nqo2 Nr0b2 Nr1h4 Nr1i2 Nr1i3 Nr2c2ap Nr3c2 Nrarp Nras Nrbp2
Nrep Nrf1 Nrn1 Nrp1 Nsd3 Nsdhl Nsmce3 Nt5dc1 Nt5dc2 Nthl1 Ntng1 Ntpcr Nubpl Nucb2 Nucleolin Nudt12 Nudt14 Nudt16 Nudt16l1 Nudt2 Nudt3 Nudt4 Nudt6 Nufip2 Nup107
Nup153 Nup210 Nup35 Nup54 Nup58 Nupr1 Nxf1 Nxpe1 Nxpe2 Nxt1 Nxt2 Oaf Oasl2 Obi1 Obp3 Ociad2 Ocrl Odr4 Oga Ogfr Olfml1 Olfml3 Olr1 Olr59 Oma1
Oplah Opn3 Orai3 Orc3 Orc5 Omd Osbpl11 Osbpl1a Osgep Osgepl1 Osgin2 Ostf1 Otc Otub2 Otud4 Otud6b Otulinl Oxct1 Oxld1 P2ry1 P2ry12 P2ry14 P4ha1 P4ha2 Pabpc1
Pacsin2 Pacsin3 Pafah1b2 Pagr1 Pah Paip2 Pak1ip1 Pak2 Palld Palm2akap2 Pals2 Pamr1 Pank1 Pank3 Papolg Paqr7 Paqr9 Pard3 Parm1 Parp11 Parp14 Parp8 Parp9 Parva Patj
Pawr Pbx3 Pbxip1 Pcbd2 Pcca Pcdh18 Pcdh20 Pcgf3 Pcmt1 Pcmtd1 Pcp4l1 Pcsk5 Pcsk9 Pctp Pdcd2l Pde2a Pde3b Pde4b Pdgfc Pdhb Pdk1 Pdk2 Pdlim5 Pdp1 Pdp2
Pdpn Pdrg1 Pdss2 Pebp1 Peli1 Peli2 Pepd Perp Pex16 Pex3 Pex5 Pfkfb1 Pfkfb3 Pgam5 Pgap1 Pgcka1 Pggt1b Pgrmc2 Pgs1 Phf14 Phf23 Phf8 Phkb Phldb2 Phtf2
Phyhd1 Pi4k2a Picalm Piezo1 Pigk Pigp Pigy Pink1 Pip4k2b Pira2 Pitpnc1 Pitpnm1 Pkdcc Pkig Pklr Pkn1 Pkp4 Pla1a Pla2g2d Pla2r1 Plaa Plau Plaur Plbd1 Plbd2
Plcb1 Plcb4 Plcl1 Pld1 Pld4 Plek Plekhb1 Plekhf1 Plekhm1 Plet1 Plgrkt Plin2 Plk1 Plpp1 Plpp3 Plppr3 Plrg1 Pls1 Pls3 Plscr1 Plvap Plxna2 Plxnd1 Pm20d1 Pm20d2
Pmp22 Pnkd Pno1 Pnpo Pnrc2 Poc1b Podxl Pogk Poglut3 Pola1 Polb Poldip2 Polr1c Polr1e Polr1f Polr1g Polr2d Polr2f Polr3b Polr3d Polr3g Pomt1 Pon2 Pon3 Pop5
Pop7 Ppa2 Ppan Ppargc1b Ppcdc Ppdpf Ppfibp2 Ppil4 Ppm1b Ppm1k Ppm1l Ppme1 Ppox Ppp1r15b Ppp1r2 Ppp1r27 Ppp1r8 Ppp2ca Ppp2r1b Ppp2r2b Ppp2r2d Ppp2r5e Ppp3ca Ppp3r1 Ppp4c
Ppp4r1 Pprc1 Ppt1 Ppt2 Pptc7 Pradc1 Prcd Prdm2 Prdm4 Prelid2 Prep Prex1 Prkaa1 Prkaca Prkag2 Prkar1a Prkar1b Prkca Prkcb Prkdc Prkg1 Prkx Prmt2 Prmt5 Prnp
Procr Prodh1 Prodh2 Prpf38a Prpf38b Prpf39 Prpf4b Prr13 Prr3 Prr5 Prrc2a Prss23 Prss32 Prune2 Prxl2a Prxl2c Psat1 Psen1 Psip1 Psma6 Psmb9 Psmd7 Psme4 Psmg1 Psmg4
Psph Pstk Ptbp3 Ptdss1 Pter Ptger2 Ptges Ptges2 Ptgr1 Ptgr2 Ptgr3 Ptgs1 Pth1r Ptn Ptp4a2 Ptpdc1 Ptpmt1 Ptpn1 Ptpn11 Ptpn12 Ptpn18 Ptpn2 Ptpn21 Ptpn3 Ptpn4
Ptprb Ptprd Ptprk Ptprm Ptprs Ptrh1 Pttg1ip Pus3 Pus7l Pvr Pwp2 Pwwp2a Pxdc1 Pxdn Pxk Pxmp2 Pxn Pxylp1 Pycr3 Pygl Pyroxd2 Qdpr Qng1 Qprt Qsox1
R3hcc1l R3hdm2 Rab17 Rab20 Rab21 Rab29 Rab32 Rab3a Rab40b Rab4a Rab4b Rab5a Rab8b Rad17 Rad52 Rai14 Ralgapb Ralgds Ralgps2 Ramp1 Rap1b Rapgef2 Rapgef4 Raph1 Rars1
Rasgrp3 Rasl11b Rasl12 Rassf1 Rassf4 Rassf8 Rbbp9 Rbfa Rbks Rbl2 Rbm15 Rbm15b Rbm17 Rbm47 Rbm8a Rbms1 Rbms3 Rbmxl1 Rbpj Rbpms Rbx1 Rc3h2 Rcan2 Rcbtb2 Rcl1
Rcn3 Rcsd1 Rdh11 Rdh5 Rdx Reck Reep1 Reep6 Reg3a Reg3b Reg3g Rela Relb Reln Reps2 Resf1 Retreg1 Retsat Rex1bd Rfc4 Rfx1 Rfx5 RGD1308143 Rgl1 Rgs10
Rgs19 Rgs2 Rgs3 Rgs4 Rgs5 Rhag Rhbdd1 Rhbdf2 Rhobtb1 Rhobtb3 Rhoc Rhog Rhoh Rhoj Rif1 Rin3 Riok3 Riox1 Ripk1 Ripk3 Ripor2 Rmdn2 Rmi1 Rnase4 Rnaseh2a
Rnaseh2c Rnd1 Rnf114 Rnf115 Rnf11l2 Rnf123 Rnf128 Rnf138 Rnf139 Rnf141 Rnf144a Rnf170 Rnf20 Rnf213 Rnf217 Rnf25 Rnf26 Rnf34 Rnf38 Rnf39 Rnh1 Rnls Rnmt Rnpep Rnps1
Rogdi Rpa1 Rpl7l1 Rpp21 Rps6ka3 Rps6ka5 Rras2 Rrp15 Rrp1b Rrp7a Rrp8 Rrp9 Rrs1-ps9 Rsrc2 RT1-CE16 RT1-Db1 Rt1-ec2 RT1-M3-1 RT1-N3 RT1-S3 Rtn4 Rufy3 Runx1 Rusc2 Ruvbl2
Rwdd3 Rxrg S100a11 S100a13 S100a16 S100a8 S100a9 S100pbp S1pr2 S1pr3 Saal1 Sac3d1 Sall1 Samd4b Samsn1 Sanbr Sar1a Sar1b Sart3 Sat2 Satb2 Sav1 Sbf1 Sbk1 Sbno1
Sbno2 Sc5d Scaf11 Scap Scarb1 Scarb2 Sccpdh Scfd2 Scly Scpep1 SCPRO2 Scrn2 Scyl3 Sdad1 Sdc2 Sdcbp Sdhaf3 Sdhc Sdhd Sec14l2 Sec24b Sec24d Sec31a Sec63 Sel1l
Selenbp1 Selenoi Selenop Selenow Sema4a Sema4g Sepsecs Serf1 Serpina11 Serpinb1a Serpinb9 Serpind1 Serpine1 Sertad1 Sertad2 Sesn1 Sestd1 Setd1b Setd7 Sez6 Sfpq Sfrp2 Sfxn5 Sgcb Sgce
Sgk3 Sgms1 Sh2b2 Sh3bp5l Sh3gl3 She Shisa5 Shmt2 Shpk Shq1 Siae Sigirr Siglecf Sik1 Sike1 Sin3a Sirpa Sirt3 Sirt5 Skil Slain2 Slamf9 Slc10a1 Slc10a3 Slc11a2
Slc13a4 Slc13a5 Slc15a3 Slc16a12 Slc16a7 Slc17a1 Slc17a2 Slc17a3 Slc17a4 Rfc1 Slc19a2 Slc1a2 Slc1a3 Slc20a2 Slc22a1 Slc22a17 Slc22a23 Slc22a25 Slc22a30 Slc22a5 Slc22a7 Slc22a8 Slc23a2 Slc25a11 Slc25a12
Slc25a13 Slc25a16 Slc25a20 Slc25a23 Slc25a29 Slc25a32 Slc25a33 Slc26a1 Slc27a2 Slc27a5 Slc29a1 Slc29a3 Slc2a2 Slc2a5 Slc2a6 Slc2a9 Slc30a1 Slc30a3 Slc31a1 Slc33a1 Slc33a2 Slc35a4 Slc35d2 Slc37a1 Slc37a4
Slc38a2 Slc38a3 Slc39a10 Slc39a6 Slc39a8 Slc40a1 Slc41a1 Slc41a3 Slc44a1 Slc44a2 Slc45a3 Slc50a1 Slc60a2a Slc61a1 Slc67a2 Slc68a1 Slc6a12 Slc6a13 Slc6a8 Slc7a1 Slc7a6 Slc8a1 Slc9a6 Slc9a9 Slco1a1
Slco1a4 Slco1b2 Slco2a1 Slco2b1 Slco3a1 Slfn2 Slfn3 Slfn9 Slpi Slurp2 Smad1 Smad4 Smad5 Smagp Smap2 Smarca2 Smarca5 Smc2 Smchd1 Smg8 Smim1 Smim8 Smn1 Smoc1 Smpd3
Smpdl3a Smtn Smyd2 Snapc2 Snapc3 Snd1 Snrnp25 Snrnp48 Snrpb2 Snrpd1 Snx10 Snx12 Snx14 Snx15 Snx16 Snx17 Snx24 Snx4 Socs1 Socs3 Socs5 Sod2 Sod3 Son Sorbs1
Sord Sort1 Sowahc Sox6 Spa17 Spata13 Spata24 Spata6 Sphk2 Spidr Spindoc Spint2 Spon2 Spp1 Spring1 Spryd3 Spsb1 Sptbn1 Sptbn2 Sptssa Srd5a1 Srd5a3 Add1 Srebf2 Srf
Srfbp1 Srgap2 Srgn Sri Srrd Srrm2 Srsf4 Srsf6 Srxn1 Ss18 Ssbp3 Ssh2 St13 St3gal4 St3gal6 St6galnac3 St6galnac6 St8sia3 Stab1 Stab2 Stap2 Stard10 Stard3nl Stat1 Stat2
Stat3 Stbd1 Steap1 Steap2 Steap3 Steap4 Stim1 Stim2 Stimate Stn1 Stradb Strbp Stx11 Stx18 Stx6 Stxbp6 Styxl1 Sucla2 Sugct Sugp2 Sulf1 Sulf2 Sult1a1 Sult1b1 Sult1c2a
Sult1c3 Sult1e1 Sumf2 Sumo3 Suox Susd2 Svil Svip Syf2 Syne1 Synj1 Synj2 Synm Synpo Sys1 Taf1 Taf1c Taf1d Taf4b Taf9b Tagap Tagln2 Tamm41 Tango2 Tap1
Tap2 Tardbp Tars2 Tars3 Tax1bp3 Tbc1d23 Tbc1d31 Tbc1d8 Tbc1d9 Tbcel Tbk1 Tbkbp1 Tbl1xr1 Tbpl1 Tc2n Tcea3 Tceal1 Tcerg1 Tcf19 Tcf20 Tcf7 Tcf7l1 Tcf7l2 Tcn2 Tdg
Tead4 Tec Tecpr2 Tef Tefm Tek Tent4a Tex264 Tex30 Tfdp2 Tfe3 Tfec Tfpi2 Tfpt Tgfbi Tgfbrap1 Tgif1 Tgm1 Tgm2 Tgs1 Thg1l Thnsl1 Thnsl2 Thoc5 Thrb
Thrsp Thtpa Cd7 Tie1 Tifa Timm10b Timm8a1 Timp1 Timp2 Timp3 Tinagl1 Tirap Tk1 Tkfc Tkt Tlcd4 Tle1 Tle2 Tle5 Tlnrd1 Tlr1 Tlr2 Tlr8 Tm4sf20 Tm4sf4
Tm7sf2 Tm7sf3 Tm9sf3 Tmbim7 Tmed1 Tmem100 Tmem106a Tmem106b Tmem109 Tmem126b Tmem134 Tmem135 Tmem144 Tmem14c Tmem150a Tmem163 TMEM167 Tmem184b Tmem185b Tmem203 Tmem204 Tmem218 Tmem219 Tmem223 Tmem230
Tmem238 Tmem245 Tmem268 Tmem37 Tmem42 Tmem47 Tmem53 Tmem63a Tmem63b Tmem64 Tmem68 Tmem87a Tmem87b Tmem9 Tmem97 Tmem98 Tmlhe Tmod3 Tmpo Tmtc1 Tmtc3 Tmx1 Tmx3 Tnfaip1 Tnfaip2
Tnfaip3 Tnfaip8l1 Tnfrsf12a Tnfrsf14 Tnfrsf1a Tnfrsf1b Tnfrsf21 Tnfsf12 Tnfsf13 Tnik Tnip1 Tnip2 Tnk2 Tnrc6b Tom1 Tom1l2 Tom1l3 Top1 Top1mt Topors Tor1aip1 Tp53bp1 Tp53rkb Tpm2 Tpm3
Tpm4 Tpmt Tprn Tra2a Traf1 Trafd1 Trappc14 Trappc4 Trappc6a Trappc9 Trex1 Trhde Trib1 Trim14 Trim2 Trim24 Trim27 Trim3 TRIM30E-PS1 Trim47 Trim59 Trit1 Trmt10a Trmt10c Trmt6
Trmt61a Trmt9b Trub1 Tsc22d2 Tshz1 Tsku Tslig2 Tspan12 Tspan13 Tspan3 Tspan6 Tspan7 Tspo Tspyl1 Tsr1 Tst Tstd1 Ttc28 Ttc36 Ttc38 Ttc39b Ttc9 Ttc9c Ttll7 Ttpa
Ttpal Ttyh3 Tubb5 Tubb6 Tusc2 Tut1 Tut4 Twf1 Txn1 Txndc15 Txnrd1 Txnrd3 Tyk2 Tysnd1 Tyw1 Tzmp1 U2af1 Uba6 Uba7 Ubac2 Ubash3b Ube2b Ube2d3 Ube2g2 Ube2h
Ube2k Ube2n Ube2o Ube2s Ubr2 Ubr3 Ubtf Uck2 Ufd1 Ugcg Ugp2 Ugt2a1 Ugt2b34 Ugt2b34l1 Uimc1 Unc5cl Unk Upb1 Upf3b Upp1 Uqcc5 Uqcc6 Urad Urb1 Urb2
Uroc1 Urod Usf3 Usp1 Usp19 Usp36 Usp42 Usp9x Uspl1 Utp15 Utp20 Utp25 Utp4 Utp6 Utrn Vasn Vasp Vav2 Vcan Vegfd Veph1 Vhl Vipr1 Vkorc1 Vmac
Vnn1 Vps13b Vps33a Vps37a Vps41 Vsig10 Vsig10l Vwa8 Wapl Wars1 Washc4 Wasl Wdr11 Wdr12 Wdr18 Wdr26 Wdr43 Wdr48 Wdr81 Wdr82 Wdr91 Wdtc1 Wfdc1 Wfdc3 Whr1
Wipf1 Wnt9a Wsb1 Wt1 Wtap Wwc1 Wwtr1 Xk Xpa Xpnpep2 Xrcc1 Xylb Xylt2 Yeats4 Yipf1 Ythdf2 Ywhag Ywhah Ywhaq-ps1 Ywhaz Yy1 Zbed3 Zbtb20 Zbtb39 Zbtb42
Zbtb6 Zbtb7a Zbtb8a Zc3h6 Zc3h8 Zcchc10 Zcrb1 Zdhhc14 Zdhhc18 Zdhhc4 Zdhhc6 Zfand2a Zfand5 Zfas1 Zfat Zfhx4 Zfp143 Zfp180 Zfp189 Zfp207 Zfp217 Zfp236 Zfp260 Zfp277 Zfp281
Zfp318 Zfp354a Zfp386 Zfp395 Zfp423 Zfp426 Zfp445 Zfp512b Zfp518a Zfp568 Zfp593 Zfp608 Zfp609 Zfp612 Zfp655 Zfp664 Zfp688 ZFP750 Zfp764l1 Zfp772 Zfp821 Zfp958l1 Zfpm2 Zfr Zfyve1
Zfyve21 Zfyve27 Zfyve9 Zmpste24 Zmym1 Zmynd19 ZNF436 Znhit3 Znrf1 Znrf2 Zscan5b Zswim6 Zswim8 Zwint Zyg11b Zzz3
